Organism: Homo sapiens
Source: Harmonizome dataset Tahoe Therapeutics Tahoe 100M Perturbation Atlas
Set type: drug perturbation
Association: gene-drug perturbation associations by differential expression of gene following drug perturbation
Measurement: gene expression by RNA-seq

Increased expression (100):
TRIO TENM3 UACA COL5A2 TSC22D2 DST HSP90AB1 ZNF292 KMT2E ITGAV ZFAND3 ANKRD33B RAPGEF2 RLF SPTBN1 PTPN12 NFKBIA BLTP1 CCNL1 LAMC1 PRPF8 ITGB1 MTF2 AGAP1 ZSWIM6
ADAM9 FAT1 MED13L USP3 NTM FXR1 FN1 FBXO11 FER LUC7L3 KDM5B MRPS30 HDAC9 RBM33 NCOR2 ARID4B SCAF8 CPNE8 PRRC2B GPBP1 RABGAP1L HIVEP2 MKLN1 SRGAP1 JMJD1C
NCKAP1 NUP58 PCM1 BBX DNAH14 EEF1A1 STRN3 DHFR CDC73 RBM39 CRISPLD1 ABL2 AKAP13 NRXN1 HNRNPA1 PPP3CA RERE DOCK5 BNIP3 OSBPL8 SCAF11 FAM168A SOS2 SCAF4 OSBPL9
LRBA PRKCI WDR43 PPP4R1 NFAT5 IGF2BP2 PICALM XPO1 DDAH1 SPAG16 PCBP2 FMNL2 KLC1 CUL3 FOXN3 NAA15 PRR16 CREBBP PCLO HYCC1 EGLN1 QKI METAP2 NRIP1 PRKAG2

Decreased expression (100):
HSPA5, ADGRL2, IMMP2L, PTMA, PCDH9, ROBO1, TMSB10, CTNNA2, PARD3B, ACTG1, WSB1, IRF2BP2, GAPDH, SIPA1L3, HSP90B1, FOXP2, KCNQ5, TPT1, CTNNA3, TUT4, RPS16, PRELID2, NFIA, KDM3A, CALR,
MYL12B, B2M, CDH10, HNRNPA2B1, NRG1, PBX3, VIM, COL3A1, CAMTA1, SFRP4, PLEKHA5, FAM177A1, BAZ1A, RPS27A, LRRC4C, SEMA3A, HCN1, NACA, KIAA1328, RBMS3, RPS6, P4HA1, SMYD3, NEBL, AHNAK,
SNX6, ANK2, CSMD3, RPL32, RPL35A, ZNF217, HSPD1, LRRN3, ISG15, KCTD16, RPS8, SSR3, KPNB1, NF1, TFRC, RDX, ELAVL3, PPFIA1, NR2F1, TENM2, ARL6IP1, SOX2, RPLP0, ENO1, RAD21,
RSL1D1, RPL9, PPP1R12A, ARF1, ZEB2, PHF21A, SGO2, EIF1, SYT1, RPL37, TOX, DENND1A, CDH4, MARCKS, RPL19, PGAP1, SRP72, MEIS2, PRRC2C, RPL38, PTGES3, EIF5B, FBXL2, RACK1, CAP1

Gene list: Tolcapone_NCI-H661
Tolcapone perturbation in NCI-H661 cell line (Tahoe Therapeutics)
